Organism: Homo sapiens
Source: Enrichr library HDSigDB Human 2021
Set type: gene signatures collected for Huntington's disease research
Resource: https://www.hdinhd.org/

Genes (13):
EIF2S3B DDX3X CASP3 RYR3 KDM6A RYR2 DDX3Y EIF2S3 BASP1 UTY ALCAM MARCKS GAS2

Set: Genes Up-Regulated In NLS144 Changed Genes In Cerebellum Of 10 Mon S46 HD Mice GSE3248
Study: GSE3248
